# Cabozantinib (S-malate)_NCI-H23

Organism: Homo sapiens
Source: Harmonizome dataset Tahoe Therapeutics Tahoe 100M Perturbation Atlas
Set type: drug perturbation
Association: gene-drug perturbation associations by differential expression of gene following drug perturbation
Measurement: gene expression by RNA-seq

Cabozantinib (S-malate) perturbation in NCI-H23 cell line (Tahoe Therapeutics)

Increased expression (100):
GRAMD1B, SMAD3, EEF1A1, EEF2, TPM3, ADAR, PLEC, TXNRD1, RAD51B, SRRM2, PABPC1, NCAPD2, EIF2AK2, RNF145, EXOC6B, EIF4B, MAP3K14, HSPA8, STAT1, ATP1B3, ZBTB20, SYNE2, TOP2A, NUMA1, SLC38A2,
KMT2D, CEP250, BCAS3, HNRNPA1, MED13L, PCBP2, ARHGEF11, GATAD2B, RBM33, ANKRD36, ZNF638, ATP11A, DOCK3, NOTCH2, WNK1, MSH6, XPO1, PIP5K1A, KRT18, YAP1, TAB2, RUSC2, SRBD1, CRIM1, TEAD1,
CTTN, TRIO, MYH9, SPIDR, PDE4D, THSD4, IQGAP3, RPRD2, TRAPPC9, OGA, DIDO1, SMYD3, ANKRD11, MARCHF4, PGK1, DCAF8, ADARB2, ARID1A, PRRC2A, THADA, STAT2, CENPF, ANKRD36C, ZBTB1, MKI67,
ZNF148, ZBTB25, EXOC4, DENND5B, PTPN12, ANO6, MPRIP, SETD5, GIGYF2, SRSF11, TMEM41B, SREBF2, NACA, PPP1R21, KCTD20, GSE1, MEF2D, HIVEP2, KIRREL1, PHF3, UBR4, SQSTM1, BPTF, SNRNP200, ANKRD17

Decreased expression (100):
- GAPDH (glyceraldehyde-3-phosphate dehydrogenase)
- HSPA5 (heat shock protein family A (Hsp70) member 5)
- HSP90B1 (heat shock protein 90 beta family member 1)
- ITPR2 (inositol 1,4,5-trisphosphate receptor type 2)
- ERRFI1 (ERBB receptor feedback inhibitor 1)
- VIM (vimentin)
- PTMA (prothymosin alpha)
- TMSB10 (thymosin beta 10)
- GBE1 (1,4-alpha-glucan branching enzyme 1)
- EGR1 (early growth response 1)
- MCL1 (MCL1 apoptosis regulator, BCL2 family member)
- ACTG1 (actin gamma 1)
- ERO1A (endoplasmic reticulum oxidoreductase 1 alpha)
- HSP90AA1 (heat shock protein 90 alpha family class A member 1)
- PRELID2 (PRELI domain containing 2)
- AKAP12 (A-kinase anchoring protein 12)
- EXT1 (exostosin glycosyltransferase 1)
- RYR3 (ryanodine receptor 3)
- OSMR (oncostatin M receptor)
- POTEF (POTE ankyrin domain family member F)
- HSP90AB1 (heat shock protein 90 alpha family class B member 1)
- MORF4L2 (mortality factor 4 like 2)
- EIF4A1 (eukaryotic translation initiation factor 4A1)
- TM4SF1 (transmembrane 4 L six family member 1)
- HMGA2 (high mobility group AT-hook 2)
- TRA2A (transformer 2 alpha homolog)
- TANC2 (tetratricopeptide repeat, ankyrin repeat and coiled-coil containing 2)
- CANX (calnexin)
- DDX5 (DEAD-box helicase 5)
- ZCCHC7 (zinc finger CCHC-type containing 7)
- FMNL2 (formin like 2)
- DNAJA1 (DnaJ heat shock protein family (Hsp40) member A1)
- TPM4 (tropomyosin 4)
- YWHAB (tyrosine 3-monooxygenase/tryptophan 5-monooxygenase activation protein beta)
- PDLIM5 (PDZ and LIM domain 5)
- AP3B1 (adaptor related protein complex 3 subunit beta 1)
- RAB7A (RAB7A, member RAS oncogene family)
- RPS21 (ribosomal protein S21)
- PITPNC1 (phosphatidylinositol transfer protein cytoplasmic 1)
- JUN (Jun proto-oncogene, AP-1 transcription factor subunit)
- SLC4A7 (solute carrier family 4 member 7)
- YBX3 (Y-box binding protein 3)
- MTHFD1L (methylenetetrahydrofolate dehydrogenase (NADP+ dependent) 1 like)
- TFPI (tissue factor pathway inhibitor)
- ITGB1 (integrin subunit beta 1)
- MDGA2 (MAM domain containing glycosylphosphatidylinositol anchor 2)
- VCL (vinculin)
- VDAC1 (voltage dependent anion channel 1)
- RSRC2 (arginine and serine rich coiled-coil 2)
- IER3 (immediate early response 3)
- SRP72 (signal recognition particle 72)
- GNAS (GNAS complex locus)
- KCNMA1 (potassium calcium-activated channel subfamily M alpha 1)
- STC1 (stanniocalcin 1)
- S100A10 (S100 calcium binding protein A10)
- RBM39 (RNA binding motif protein 39)
- TFPI2 (tissue factor pathway inhibitor 2)
- INTS6 (integrator complex subunit 6)
- AFF3 (ALF transcription elongation factor 3)
- MT2A (metallothionein 2A)
- DIAPH2 (diaphanous related formin 2)
- CAPZA1 (capping actin protein of muscle Z-line subunit alpha 1)
- KDM3A (lysine demethylase 3A)
- AEBP2 (AE binding protein 2)
- NCOA7 (nuclear receptor coactivator 7)
- ATXN1 (ataxin 1)
- PHLDB2 (pleckstrin homology like domain family B member 2)
- KLF6 (KLF transcription factor 6)
- RAB1A (RAB1A, member RAS oncogene family)
- S100A11 (S100 calcium binding protein A11)
- NEK10 (NIMA related kinase 10)
- CCNL1 (cyclin L1)
- HSPH1 (heat shock protein family H (Hsp110) member 1)
- LMAN1 (lectin, mannose binding 1)
- CDK17 (cyclin dependent kinase 17)
- RPS24 (ribosomal protein S24)
- CAP1 (cyclase associated actin cytoskeleton regulatory protein 1)
- TAX1BP1 (Tax1 binding protein 1)
- CALD1 (caldesmon 1)
- MARCKS (myristoylated alanine rich protein kinase C substrate)
- PNRC1 (proline rich nuclear receptor coactivator 1)
- WNT2B (Wnt family member 2B)
- RPS8 (ribosomal protein S8)
- ZNF207 (zinc finger protein 207)
- RPL35A (ribosomal protein L35a)
- ATP2A2 (ATPase sarcoplasmic/endoplasmic reticulum Ca2+ transporting 2)
- ASAP1 (ArfGAP with SH3 domain, ankyrin repeat and PH domain 1)
- RPL38 (ribosomal protein L38)
- RPL32 (ribosomal protein L32)
- CAMTA1 (calmodulin binding transcription activator 1)
- NF1 (neurofibromin 1)
- RPS29 (ribosomal protein S29)
- SEPTIN7 (septin 7)
- FSCN1 (fascin actin-bundling protein 1)
- CRY1 (cryptochrome circadian regulator 1)
- ARF4 (ARF GTPase 4)
- ASCC3 (activating signal cointegrator 1 complex subunit 3)
- RPS19 (ribosomal protein S19)
- CCT4 (chaperonin containing TCP1 subunit 4)
- LRPPRC (leucine rich pentatricopeptide repeat containing)
